Organism: Homo sapiens
Source: Enrichr library LINCS L1000 Chem Pert
Set type: genes differentially expressed after treatment with a drug or compound
Resource: https://clue.io/

Up-regulated or higher (9):
TJAP1 IMPDH1 ITGA4 ZNF83 KCNK15 ZNF821 TAPBPL ASB4 BCAR3

Down-regulated or lower (5):
- AKR1C1 (aldo-keto reductase family 1 member C1)
- AMZ2 (archaelysin family metallopeptidase 2)
- CHD7 (chromodomain helicase DNA binding protein 7)
- PSMB8 (proteasome 20S subunit beta 8)
- UGGT1 (UDP-glucose glycoprotein glucosyltransferase 1)

Gene list: CPC015 MCF7 6H-irbesartan-10.0
